Organism: Mus musculus
Source: Enrichr library RNAseq Automatic GEO Signatures Mouse
Set type: genes differentially expressed between conditions of a GEO RNA-seq study

Up-regulated or higher (250):
AA414768, Abcf3, AC245272.1, Acsbg1, Actr3b, Adcy8, Aip, Amotl2, Aoc3, Ap1s3, Aqp6, Arhgap30, Arhgdib, Arid5a, Atl1, Atosa, Atp1a2, Atp5me, AU018091, Bcas1, Bcl11b, Brinp2, Btg3, CAAA01093181.2, Cacnb4,
Ccdc78, Cd1d1, Cd1d2, Cdkn2b, Chrd, Clec2g, Cnrip1, Cntn6, Col5a2, Cox5b-ps, Cpsf4l, Crhr1, Csdc2, Csmd3, Cyp7b1, D1Pas1, Dact1, Dbx2, Dcdc2a, Dcst2, Ddx3y, Dok3, Dppa5a, Draxin, Dscaml1,
Dynlt1a, Dynlt2a2, Edaradd, Eps8l3, Esrrb, Etv5, F3, Faah, Fam110b, Fam229b, Fam241b, Fam43b, Fgf9, Flt4, Frzb, Ftl1-ps2, Gjb3, Glce, Gm10233, Gm10240, Gm10250, Gm10284, Gm11225, Gm12057, Gm12444,
Gm13370, Gm13378, Gm13408, Gm13722, Gm14387, Gm14445, Gm14519, Gm14542, Gm14654, Gm17132, Gm17383, Gm19587, GM20671, Gm20708, GM20721, Gm2223, Gm29216, Gm2956, Gm3052, Gm37601, Gm4217, Gm42669, Gm43064, Gm43552, GM43738,
Gm4374, Gm45015, Gm4779, Gm5559, Gm6039, Gm7332, Gm9903, Gpx7, Gramd1b, Grhl1, Grhl3, Gria3, Grk4, Grm3, Gtsf1l, Gucy1a1, H3c10, H4c14, Hdc, Hmgcll1, Hmx1, Hoxb2, Icam5, Ifitm1, Igsf23,
Iho1, Il17d, Inhbb, Inpp5j, Irx3os, Irx4, Irx5, Jag1, Kcna2, Kcne5, Kcnip2, Klhl14, Krt222, Lama4, Lamp5, Lars2, Lat, Ldb2, Ldhb, Lgi1, Lipo3, Lmo1, Lmod1, Lrrc15, Mageb16,
Magi2, Mief2, Mt3, Nanos3, Nepn, Neurod6, Nlgn3, Nphs1, Nptxr, Nqo1, Nrxn3, Nsg2, Nudt12, Nwd1, Pax2, Pax8, Pbld2, Pcdhga8, Pcdhgb8, Pcx, Pde1a, Pde1c, Pde4b, Phf11d, Phospho1,
Piezo2, Pitpnm3, Plch2, Plek, Pnma5, Pou3f4, Prickle4, Psma8, Rab26, Rbm44, Rbpj-ps3, Rec114, Rec8, Rgs3, Rhox5, Riiad1, Rinl, Rlbp1, Rpl12, Rpl35, Rpl39l, Rpp25, Rps13, Rps2-ps13, Rps2-ps5,
Sash1, Scml4, Scn2b, Sec61g, Sfxn3, Slc13a3, Slc18b1, Slc25a43, Slc2a10, Slc35f4, Slc37a1, Slc37a3, Slc4a10, Slc5a6, Slc6a11, Slc6a5, Slco4c1, Slco6c1, Slitrk2, Smim1, Smim11, Sox17, Spry2, Sspn, St6galnac4,
Stoml1, Tcea3, Tceal3, Tceal5, Tek, Tfcp2l1, Tfpi, Thrb, Timp1, Timp4, Tlcd3b, Tle6, Tmco4, Tmem121b, Tmod1, Tnc, Tsnaxip1, Usp17la, Wfdc2, Zcchc18, Zfp42, Zfp558, Zfp988, Zfp989, Zscan5b

Down-regulated or lower (250):
1700010I14Rik, 1810010H24Rik, 4930524J08Rik, Adamts9, Adgrv1, Adrm1b, Aff1, AI464131, Ankfn1, Anxa1, Anxa2, Anxa5, Apln, Aqp4, Arhgap42, Asb4, Atp10d, Atp2a3, BC067074, Bcl6, Bhlhe41, Bicc1, Birc7, Brca2, Cacna1e,
Cacna2d1, Cacnb2, Calca, Ccbe1, Ccdc142, Ccdc194, Ccdc3, Ccdc81, Cckar, Cdc50b, Cdnf, Celsr1, Chat, Chl1, Clvs1, Cnot6l, Cobl, Col22a1, Corin, Cp, Cpap, Cpne4, Csgalnact1, CT868723.1, Dapk2,
Dchs2, Dennd4a, Dnah9, Dsp, Dusp16, E130308A19Rik, Eea1, Efcab11, Efcab14, Efnb3, En2, Erdr1x, Exo1, Eya1, Fat1, Fbn1, Fbn2, Foxa1, Foxd4, Foxo1, Gdpd3, Gemin4, Ghr, Gm10163, Gm10167,
Gm10171, Gm10269, Gm10273, Gm10509, Gm11353, Gm12164, Gm12182, Gm12397, Gm13034, Gm13136, Gm13736, Gm14305, Gm14760, Gm15645, Gm17051, Gm17052, Gm1980, Gm2026, GM21958, Gm3164, Gm3362, Gm3453, Gm3695, Gm4322, Gm44984,
Gm5643, Gm5874, Gm7334, Gm7993, Gm8206, Gm8226, Gm9027, Gm9493, Gng5, Gpr149, Gprc5c, Greb1, Greb1l, Gxylt1, H2-T11-ps, H2-T13, Hsd3b7, Htr1a, Igfbp5, Il17rc, Itga9, Kank1, Kcnip4, Kmt2a, Lrp2,
Lsr, Man2a1, Mctp1, Mef2b, Meioc, Metrnl, Mnx1, Mpped2, Mthfd2, Mttp, Mybl1, Naprt, Nceh1, Nectin3, Nedd9, Noct, Npy2r, Nr6a1, Ntf3, Oas3, Odc1, Onecut1, Onecut2, Oprd1, Pabpc4l,
Pank1, Papss2, Parm1, Pcdhga10, Pcdhga11, Pcdhga9, Pcdhgb1, Pcdhgb6, Pde5a, Pfkfb1, Phlda2, Phox2b, Pitx2, Plekha2, Plekhh2, Plk4, Plxdc2, Plxnc1, Pou2f1, Ppp1r1c, Prrx1, Prss12, Prtg, Ptpn21, Qprt,
Rab39a, Rad18, Rfx3, Rgs2, Rln1, RP23-434H18.4, Rpl17-ps10, Rpl23a-ps3, Rprm, Rreb1, Rspo2, Runx1, Scn11a, Scn9a, Sdk1, Sel1l, Sema3d, Sema5a, Sgpp1, Shh, Shisa6, Shox2, Slc18a1, Slc18a2, Slc18a3,
Slc22a3, Slc39a12, Slc44a5, Slc7a1, Slit2, Sorcs1, Sox6, Spef2, Spon1, Srek1ip1, St3gal6, Stxbp6, Sulf1, Suv39h1, Sycp1, Tbx15, Tbx2, Tbx20, Tcfl5, Tead1, Tenm3, Tex9, Timp3, Tjp1, Tmc4,
Tmem123, Tmem47, Tmem63a, Tnfrsf14, Tnxb, Tph2, Trim9, Ttc6, Twist1, Vamp3, Vldlr, Vps13b, Vtn, Wipf1, Wls, Wnt4, Wnt9a, Xrcc2, Zbtb20, Zdbf2, Zfp1003, Zfp280c, Zfp36l2, Zfp593os, Zfp971

Gene set: Microcephalic Dwarfism Hypermethylation Polycomb-Regulated GSE120555 1
Study: GSE120555
